Intermittent Delays Sensitizing Rechallenge GSE117123 3
Homo sapiens, Enrichr library RNAseq Automatic GEO Signatures Human

Study: GSE117123
Set type: genes differentially expressed between conditions of a GEO RNA-seq study

Up-regulated or higher (250):
DMTN LACC1 SOCS5 ME1 BMP2 FGFR1 TSC22D1 TCF7 CLU STK17A STX1A CEMIP2 UBASH3B TRAF1 KLC2 BMAL1 ARL4C CD96 APOD HPCAL1 IL4R EMP1 ENTPD7 KDELR3 BRAF
TMCC3 CLSTN3 ABLIM3 NNMT SERPINB2 FUT8 TENT5C OLFM1 WNT5A DSP HR OPRD1 COL22A1 NEFL PLAUR SEMA7A ASTN2 HS3ST3B1 SPOCD1 NPTX2 CDK18 CH507-42P11.8 P2RX6 ITGA3 COL11A2
SLC20A1 VDR BRINP2 RRBP1 MAGEA10 CPE PLXNA4 FAM107B KPNA4 SFMBT2 CYP27C1 SLC6A17 ZYX PHLDA1 CRYBG1 SDC4 CSRNP1 FAM3C2P H2BC21 SLC5A3 SPRED3 KIAA0040 DCSTAMP TIPARP EPHA4
SMTN PPP1R18 NT5E ARHGEF40 PLXNA3 KHDRBS3 H2AC6 CENPVL1 ECE1 CD82 ZNF365 SPRYD3 DUSP6 ARAP3 VAT1L THBS1 PLEKHA4 EHD1 TSLIG3A VASP IL7R APOBEC3F GSDME UAP1 LTBP1
AXL IL11 KRT3 ANXA2 FHL2 FOXF1 SH3BP5 PTPRU IGFN1 CNOT12 KCNMA1 NETO2 PLA2G7 SERPINE1 LIF SH3KBP1 IL1R1 CD163L1 LCP1 STK24 CAMK2B APOBEC3G PPP1R2 RHOB ANK3
SH2D1B DUSP5 NRXN3 HBEGF GRAMD1B NR2F2 HLA-B PLP2 FAM131B EGR3 LGMN CAMK2N1 ITGA11 OLFML3 NRGN SYT6 ALAS1 CAPN2 SERPINB8 KCNE4 LCE1D DRAP1 GLIPR1 SERTAD4 NRBP1
HIF1A BEND6 ERRFI1 TOMM34 SMOX SH3BGRL3 KCTD13 RHOC PXN PMEPA1 MMP3 MT2A ZBTB38 MAN1C1 STC1 EFNB2 TMSB4X FOXC2 GNG11 H2BC5 SHANK1 STAC2 RGS17 ITGA1 EFNB1
SMAGP TUBB3 KCNC4 CLIP2 PDLIM7 MRPS6 PLEK NLRP3 E2F7 PSD4 AMPD3 FMNL3 ITGA5 MYORG TRIM16 GFPT2 SLC16A6 HMGA1 TLR4 MRGPRX4 PRKCB GPC1 ACTN2 CDH6 DLG4
NUAK1 SOX13 PYGB PTPN12 PTPRE INHBA RAB13 SMURF2 TSPAN13 GEM SMAD7 UNC5A DCBLD2 TNFRSF12A S100A13 JAG1 ADGRF4 CORO2B CDYL2 BMAL2 SETBP1 ELMO2 HTR7 MAMLD1 NRP1
COL6A1 TMEM132E NCEH1 CMKLR1 CAPN5 MYOF PLXNA2 CFAP20DC ANKRD1 TMEM255B P4HA2 MAST4 DCUN1D3 CRISPLD2 RP11-141O19.1 PDE4DIP VEGFA TIE1 GCLM LIMK1 UNC13A EGR1 GALNT18 PRR4 IER3

Down-regulated or lower (250):
ABCB4, ABCB5, AC009133.22, AC093838.4, ACACA, ACP5, ACY1, ADAMTS3, ADGRA3, AEBP1, AFAP1, AFG2A, AFMID, AIF1L, AKAP12, AKAP19, ALDH1A3, ALDOC, APOE, ARNT2, ASAH1, ASB2, ASPNAT, B3GNT7, B4GALNT4,
BAHCC1, BEST1, BNC2, BRD3, C1orf21, CABIN1, CCDC141, CERS4, CFI, CHCHD6, CHD3, COL14A1, COQ8A, CPN1, CPS1, CPXM2, CROCC, CRTAP, CYP26A1, CYP27A1, CYP2U1, D2HGDH, DENND2B, DHCR7, DHRS3,
DLL3, DLX1, DNMT3A, DUSP22, EDNRB, EMILIN2, FABP7, FADS2, FAM117B, FAM13A, FAM174B, FAM53B, FAM78B, FAXDC2, FDPS, FES, FXYD3, FZD7, GALNT3, GANC, GCA, GGA2, GNG7, GPNMB, GPRIN3,
GREB1, GRK3, GSTM2, GYG2, GYPC, H2AZ1, H2BC9, HADH, HERC5, HERC6, HMGCS1, HNRNPD, HOXB9, HPS4, HSBP1L1, HSD17B12, HSD17B7, HSF4, HSPA2, HTR2B, IGFBP4, IMMP2L, ISYNA1, KCNJ10, KCNK2,
KLF15, KREMEN1, L3MBTL4, LAMA2, LAPTM4B, LGI3, LIMD2, LMO3, LOXL4, LRRN4CL, LSS, LYST, MAD2L1, MBOAT1, MBP, MCM2, MCM6, MCOLN3, MEF2C, METTL9, MOB3B, MREG, MSI1, MTHFR, MVB12B,
MYLIP, MYO10, NAV2, NBL1, NEK6, NELL1, NEMP2, NFATC1, NHLRC3, NINL, NIPSNAP1, NT5DC1, NUP210, OGDHL, OSGEPL1, P2RX7, PACSIN2, PAICS, PAX3, PCDHB10, PCDHB11, PCDHB12, PER3, PFKM, PGGHG,
PHACTR1, PHLPP1, PKNOX2, PLEKHA2, PLXNB1, PNMA2, POSTN, PPARGC1A, PPM1H, PPM1K, PPP1R12B, PRKCE, PRSS12, PTEN, PTTG1IP, QDPR, QPRT, RAB38, RAB6B, RANBP10, RAPGEF4, RBMS3, RFTN2, RGS1, RGS12,
RHOBTB1, RHOBTB3, RMI2, RPS6KA2, RPS6KA5, SCD, SCD5, SCFD2, SCLT1, SDCBP, SETDB2, SGSM2, SH3BP2, SIRPA, SLC11A2, SLC12A7, SLC25A12, SLC25A23, SLC39A8, SLC44A2, SLC45A2, SLC67A1, SLCO1C1, SLFN11, SMO,
SNCA, SNN, SOCS2, SOCS3, SORT1, SPRY1, SREBF1, SREBF2, SRRM3, STAT5A, STING1, STOM, STRADB, STX7, SYNGR1, TACC3, TANC1, TBC1D14, TBC1D7, TBX2, TEKTIP1, TF, TGIF2, TIMP2, TLNRD1,
TMC8, TMEM164, TMEM237, TMEM268, TMEM94, TNFRSF14, TONSL, TRIM63, TRPM1, TSPAN10, TSPAN14, TTYH2, TUBA8, TUBB4A, UAP1L1, USP54, VANGL2, WDFY1, WDR91, ZC3H13, ZCCHC14, ZFPM1, ZGRF1, ZNF43, ZNF618
